Organism: Homo sapiens
Source: Harmonizome dataset Tahoe Therapeutics Tahoe 100M Perturbation Atlas
Set type: drug perturbation
Association: gene-drug perturbation associations by differential expression of gene following drug perturbation
Measurement: gene expression by RNA-seq

Increased expression (100):
- RPL4 (ribosomal protein L4)
- ASAP1 (ArfGAP with SH3 domain, ankyrin repeat and PH domain 1)
- RPS2 (ribosomal protein S2)
- RPS18 (ribosomal protein S18)
- EIF1 (eukaryotic translation initiation factor 1)
- CAPRIN2 (caprin family member 2)
- RBM25 (RNA binding motif protein 25)
- ETS1 (ETS proto-oncogene 1, transcription factor)
- RBM39 (RNA binding motif protein 39)
- RAD51B (RAD51 paralog B)
- ERO1A (endoplasmic reticulum oxidoreductase 1 alpha)
- DSCAM (DS cell adhesion molecule)
- ATM (ATM serine/threonine kinase)
- HLA-A (major histocompatibility complex, class I, A)
- ZC3H12B (zinc finger CCCH-type containing 12B)
- XRN2 (5'-3' exoribonuclease 2)
- ZNF146 (zinc finger protein 146)
- EIF4H (eukaryotic translation initiation factor 4H)
- DHFR (dihydrofolate reductase)
- PRRC2B (proline rich coiled-coil 2B)
- SENP5 (SUMO specific peptidase 5)
- ARHGAP22 (Rho GTPase activating protein 22)
- DST (dystonin)
- OGA (O-GlcNAcase)
- AKAP9 (A-kinase anchoring protein 9)
- GIGYF2 (GRB10 interacting GYF protein 2)
- IMMP2L (inner mitochondrial membrane peptidase subunit 2)
- EIF3J (eukaryotic translation initiation factor 3 subunit J)
- ASPH (aspartate beta-hydroxylase)
- ZNF432 (zinc finger protein 432)
- GBE1 (1,4-alpha-glucan branching enzyme 1)
- ITPR2 (inositol 1,4,5-trisphosphate receptor type 2)
- ZFC3H1 (zinc finger C3H1-type containing)
- HM13 (histocompatibility minor 13)
- FER (FER tyrosine kinase)
- SRSF11 (serine and arginine rich splicing factor 11)
- SMYD3 (SET and MYND domain containing 3)
- COL27A1 (collagen type XXVII alpha 1 chain)
- TRPC4AP (transient receptor potential cation channel subfamily C member 4 associated protein)
- SHC1 (SHC adaptor protein 1)
- MKI67 (marker of proliferation Ki-67)
- ANK2 (ankyrin 2)
- ANTXR2 (ANTXR cell adhesion molecule 2)
- ANKRD36 (ankyrin repeat domain 36)
- BPTF (bromodomain PHD finger transcription factor)
- FRMD4A (FERM domain containing 4A)
- CEP112 (centrosomal protein 112)
- HGS (hepatocyte growth factor-regulated tyrosine kinase substrate)
- SCAF8 (SR-related CTD associated factor 8)
- ANKRD11 (ankyrin repeat domain 11)
- EXOC4 (exocyst complex component 4)
- NDUFAF2 (NADH:ubiquinone oxidoreductase complex assembly factor 2)
- LSM14A (LSM14A mRNA processing body assembly factor)
- PAXBP1 (PAX3 and PAX7 binding protein 1)
- CNBP (CCHC-type zinc finger nucleic acid binding protein)
- FBXW7 (F-box and WD repeat domain containing 7)
- PDE4D (phosphodiesterase 4D)
- PHACTR4 (phosphatase and actin regulator 4)
- MAPK8 (mitogen-activated protein kinase 8)
- CDKAL1 (CDKAL1 threonylcarbamoyladenosine tRNA methylthiotransferase)
- TRIP12 (thyroid hormone receptor interactor 12)
- TASOR2 (transcription activation suppressor family member 2)
- TFPI (tissue factor pathway inhibitor)
- FAM91A1 (family with sequence similarity 91 member A1)
- SEC16A (SEC16 homolog A, endoplasmic reticulum export factor)
- DOCK5 (dedicator of cytokinesis 5)
- MBD5 (methyl-CpG binding domain protein 5)
- LRMDA (leucine rich melanocyte differentiation associated)
- ALCAM (activated leukocyte cell adhesion molecule)
- CALM2 (calmodulin 2)
- CDC42BPA (CDC42 binding protein kinase alpha)
- DNMT1 (DNA methyltransferase 1)
- KDM5C (lysine demethylase 5C)
- VPS53 (VPS53 subunit of GARP complex)
- PRRC2A (proline rich coiled-coil 2A)
- SPTAN1 (spectrin alpha, non-erythrocytic 1)
- CUL1 (cullin 1)
- TRIM44 (TRIM family member 44)
- TMEM41B (transmembrane protein 41B)
- RPS12 (ribosomal protein S12)
- NLK (nemo like kinase)
- PRKRIP1 (PRKR interacting protein 1)
- SOS2 (SOS Ras/Rho guanine nucleotide exchange factor 2)
- ANLN (anillin, actin binding protein)
- BAZ2B (bromodomain adjacent to zinc finger domain 2B)
- PTPN12 (protein tyrosine phosphatase non-receptor type 12)
- PTBP3 (polypyrimidine tract binding protein 3)
- BCAS3 (BCAS3 microtubule associated cell migration factor)
- HDAC9 (histone deacetylase 9)
- SSH2 (slingshot protein phosphatase 2)
- TTC17 (tetratricopeptide repeat domain 17)
- ABL1 (ABL proto-oncogene 1, non-receptor tyrosine kinase)
- MACF1 (microtubule actin crosslinking factor 1)
- CAMK1D (calcium/calmodulin dependent protein kinase ID)
- ZNF407 (zinc finger protein 407)
- H1-4 (H1.4 linker histone, cluster member)
- PTPN1 (protein tyrosine phosphatase non-receptor type 1)
- PPP1R12A (protein phosphatase 1 regulatory subunit 12A)
- ERCC6L2 (ERCC excision repair 6 like 2)
- WWOX (WW domain containing oxidoreductase)

Decreased expression (100):
- DLC1 (DLC1 Rho GTPase activating protein)
- GAPDH (glyceraldehyde-3-phosphate dehydrogenase)
- HSPA5 (heat shock protein family A (Hsp70) member 5)
- MT2A (metallothionein 2A)
- NAV3 (neuron navigator 3)
- HMGA1 (high mobility group AT-hook 1)
- SERPINE1 (serpin family E member 1)
- ITGB1 (integrin subunit beta 1)
- FRMD6 (FERM domain containing 6)
- ELL2 (elongation factor for RNA polymerase II 2)
- ABL2 (ABL proto-oncogene 2, non-receptor tyrosine kinase)
- ZEB1 (zinc finger E-box binding homeobox 1)
- SEMA3A (semaphorin 3A)
- TMSB10 (thymosin beta 10)
- MCTP1 (multiple C2 and transmembrane domain containing 1)
- AHNAK (AHNAK nucleoprotein)
- PDIA3 (protein disulfide isomerase family A member 3)
- RPL8 (ribosomal protein L8)
- MCL1 (MCL1 apoptosis regulator, BCL2 family member)
- PGK1 (phosphoglycerate kinase 1)
- NDRG1 (N-myc downstream regulated 1)
- PKM (pyruvate kinase M1/2)
- POTEF (POTE ankyrin domain family member F)
- UBR5 (ubiquitin protein ligase E3 component n-recognin 5)
- TPM4 (tropomyosin 4)
- ACTG1 (actin gamma 1)
- RAD21 (RAD21 cohesin complex component)
- ZNF438 (zinc finger protein 438)
- KMT2E (lysine methyltransferase 2E (inactive))
- UPP1 (uridine phosphorylase 1)
- LDHA (lactate dehydrogenase A)
- TEAD1 (TEA domain transcription factor 1)
- P4HB (prolyl 4-hydroxylase subunit beta)
- RPL7 (ribosomal protein L7)
- UBC (ubiquitin C)
- TSC22D2 (TSC22 domain family member 2)
- EEF2 (eukaryotic translation elongation factor 2)
- ATP13A3 (ATPase 13A3)
- NAMPT (nicotinamide phosphoribosyltransferase)
- TBL1XR1 (TBL1X/Y related 1)
- HIVEP2 (HIVEP zinc finger 2)
- CORO1C (coronin 1C)
- RPL23 (ribosomal protein L23)
- ZCCHC7 (zinc finger CCHC-type containing 7)
- PABPC1 (poly(A) binding protein cytoplasmic 1)
- USP3 (ubiquitin specific peptidase 3)
- GLRX (glutaredoxin)
- WAC (WW domain containing adaptor with coiled-coil)
- RHOA (ras homolog family member A)
- PHLDA1 (pleckstrin homology like domain family A member 1)
- EIF4A1 (eukaryotic translation initiation factor 4A1)
- MAST4 (microtubule associated serine/threonine kinase family member 4)
- RASA2 (RAS p21 protein activator 2)
- CNOT1 (CCR4-NOT transcription complex subunit 1)
- KDM3A (lysine demethylase 3A)
- LAMB3 (laminin subunit beta 3)
- CALD1 (caldesmon 1)
- NUP58 (nucleoporin 58)
- RBPJ (recombination signal binding protein for immunoglobulin kappa J region)
- FLNB (filamin B)
- STC1 (stanniocalcin 1)
- RAB7A (RAB7A, member RAS oncogene family)
- POLR2A (RNA polymerase II subunit A)
- PFN1 (profilin 1)
- RPS15 (ribosomal protein S15)
- FMNL2 (formin like 2)
- RAB1A (RAB1A, member RAS oncogene family)
- RAP1B (RAP1B, member of RAS oncogene family)
- SETD5 (SET domain containing 5)
- TMBIM6 (transmembrane BAX inhibitor motif containing 6)
- BRD4 (bromodomain containing 4)
- DGKI (diacylglycerol kinase iota)
- RPLP2 (ribosomal protein lateral stalk subunit P2)
- RTN4 (reticulon 4)
- MAP4K5 (mitogen-activated protein kinase kinase kinase kinase 5)
- NABP1 (nucleic acid binding protein 1)
- SCAF11 (SR-related CTD associated factor 11)
- RLF (RLF zinc finger)
- TAOK1 (TAO kinase 1)
- HSPD1 (heat shock protein family D (Hsp60) member 1)
- SAMD4A (sterile alpha motif domain containing 4A)
- FHL2 (four and a half LIM domains 2)
- MKLN1 (muskelin 1)
- UAP1 (UDP-N-acetylglucosamine pyrophosphorylase 1)
- PHC2 (polyhomeotic homolog 2)
- ADAM9 (ADAM metallopeptidase domain 9)
- ACTR3 (actin related protein 3)
- PHIP (PHIP subunit of CUL4-Ring ligase complex)
- RSL1D1 (ribosomal L1 domain containing 1)
- GARS1 (glycyl-tRNA synthetase 1)
- COG5 (component of oligomeric golgi complex 5)
- RPS21 (ribosomal protein S21)
- C2CD2 (C2 calcium dependent domain containing 2)
- IARS1 (isoleucyl-tRNA synthetase 1)
- FTL (ferritin light chain)
- TRA2A (transformer 2 alpha homolog)
- EIF4G2 (eukaryotic translation initiation factor 4 gamma 2)
- SSR3 (signal sequence receptor subunit 3)
- RHEB (Ras homolog, mTORC1 binding)
- CANX (calnexin)

Set: Nafamostat (mesylate)_RKO
Nafamostat (mesylate) perturbation in RKO cell line (Tahoe Therapeutics)
